# Swi Inactivation Integrity 12Z GSE152661 1

Organism: Homo sapiens
Source: Enrichr library RNAseq Automatic GEO Signatures Human
Set type: genes differentially expressed between conditions of a GEO RNA-seq study

Up-regulated or higher (250):
NR2F2, SLC7A5, H4C5, DNAH11, RBM28, MOK, H2AC11, CCDC6, MAPK1IP1L, H3C6, IGFBP5, DDX6, ADM, SRRM1, KPNA4, PALLD, CYP24A1, TJP1, H2AC8, PSME4, NOPCHAP1, TAOK1, BCAT1, GARS1, GATAD2A,
ID3, TXNRD1, FLNC, PRPS1, HNRNPH1, PTBP3, HNRNPU, TMOD3, CORO1C, GSPT1, H4C14, EIF5A, VDAC1, F3, LIN7C, H2BC21, TGFB2, NOP56, RAB21, GOLGA4, UHMK1, SMURF2, SRSF1, H2BC9, NOLC1,
H2BC11, BCLAF1, NF2, DDX21, CCDC47, GREM1, ARHGAP11A, H4C3, ZNF121, SAFB, SERPINB7, DPYSL2, SERPINB2, ITGA6, BRD4, TSC22D2, H4C16, H2AC16, KRT7, ANKRD13A, HSPD1, TRPS1, ACTB, ZNF326, AXL,
HNRNPD, NEXN, HSPH1, EIF5B, LARP4B, H2BC7, SOAT1, CS, GOLGA3, RABGGTB, YWHAZ, SCN9A, SERPINE1, H2BC12, HNRNPM, CRIM1, H3C2, SMARCA4, MYO5A, VPS53, TPM1, MMGT1, SET, HAPSTR1, CCND1,
TBL1XR1, ANXA2, LETM1, DOCK5, H2BC17, SH2D4A, H2BC12L, H1-4, NPPB, H3C10, FAT3, PSMD1, CAPRIN1, PLLP, ELK4, H2BC13, H2BC5, NAA15, PSMD11, AP000769.1, ZNF37A, HK2, RFLNB, ANKRD30BL, PRRC2C,
HSPA5, SFT2D2, TFAP2A, PSMD2, PLCG2, PITRM1, HSP90AA1, PTPN11, CLDN11, NUP155, STC2, RIF1, RO60, ASAP1, TMEM33, RBM25, CANX, MDM4, THBS1, H2BC15, SRSF6, TRA2A, SRM, TASOR2, GPRC5A,
GLIPR1, HSPA8, PAPSS2, H2AC19, NAA50, VMA21, H2BC8, GPI, PKP4, H4C11, G3BP1, EIF1AX, SYNCRIP, RLIM, SLC38A1, DLC1, NABP1, PPEF2, PVR, CTSC, FOSL1, H1-2, TOR1AIP2, ODC1, TARS1,
PSG4, H2BC18, EZR, TULP4, CPA4, H1-5, DKK1, SACK1A, NOL9, SETD7, LARP4, LRRC59, HNRNPAB, HSP90AB1, LOC102724594, FGF2, HSPA4, ERBIN, CDC42EP3, SSR1, ABCE1, SACS, ADAMTS1, GFRA1, LARP1,
EIF4G2, FRMD6, PALM2AKAP2, MET, PSMD12, CCDC9B, REST, H2BC4, H1-3, MAP1B, AKAP12, HSP90B1, CLSPN, H2AC17, HELLS, PHACTR2, UBE4A, SBNO1, LSM12, KLHL11, FGF5, OXTR, H2AC13, SSR3, SAFB2,
DCBLD2, PDE1C, H2AC6, H2AC20, CHML, PDZD8, H2AC12, H4C8, TNC, CDK6, WDR74, HERC4, TNIK, NIN, RGS4, LRRFIP1, BNIP2, SFPQ, CCT6A, RC3H1, SKIL, AMD1, HMGA2, RHOBTB3, QSER1

Down-regulated or lower (250):
ACACA, ACAT2, ACSS2, AIP, AKR1A1, ALDH7A1, ALKBH7, ANAPC11, ANTXR1, APH1A, APOBEC3B, APP, ARF5, ARL6IP6, ASS1, B2M, BAD, BCKDHA, BDKRB2, BHLHE40, BLVRB, BSG, BTBD2, BTN3A1, BTN3A2,
C12orf57, C1R, C1RL, C1S, C3, C4A, CALM2, CAPG, CASP1, CCDC80, CCNG1, CCNG2, CD46, CD82, CDK1, CDKN1A, CDKN2A, CEBPD, CENPK, CENPQ, CFB, CKS1B, CLDN1, CLSTN3, CLU,
COL3A1, COL5A2, COL6A1, COL6A2, COX6A1, CSRP1, CST3, CTDSP2, CTSD, CTSF, CUL7, CYBRD1, CYP51A1, DBI, DDR1, DHCR24, DHCR7, DIRAS3, DKK3, DNASE2, DPYSL3, DRAM1, EBP, ECH1, EEF1A1,
EEF2, EPAS1, ERG28, ERGIC3, ETV1, FADS1, FADS2, FASN, FBLN2, FCGRT, FDFT1, FDPS, FKBP10, FKBP8, FLOT1, FLOT2, FTH1, GANAB, GAS1, GET3, GGH, GNAS, GNG11, GRN, GSDMD,
GSN, GYPC, H1-10, HDAC5, HIBADH, HLA-A, HLA-B, HLA-C, HMG20B, HMGB2, HMGCR, HMGCS1, HSPA2, HSPG2, ICAM1, IDH1, IDI1, IFI6, IFITM2, IFITM3, IGFBP7, IGSF3, ILK, ING4, INSIG1,
ITGA3, KLHDC3, KYAT3, LAMTOR4, LAPTM4A, LDLR, LGALS1, LGALS3BP, LGMN, LRRC20, LSS, LUM, LY6E, MCRIP1, MDK, MFGE8, MMAB, MME, MMP14, MMP2, MRC2, MSMO1, MTRNR2L4, MTRNR2L8, MVB12A,
MVD, MVK, NDRG1, NDUFA13, NDUFA2, NDUFS5, NIPSNAP1, NNMT, NOP53, NUCB1, OS9, OSMR, PALM, PBXIP1, PCSK9, PDE7B, PEG10, PFDN5, PLAU, PLD3, PLXNB2, PPL, PRDX5, PROS1, PRUNE2,
PSAP, PSMB8, PSMB9, PTK7, RFTN1, RGL2, RNASEH2A, ROMO1, RP11-371A22.1, RPL13A, RPL18A, RPL23AP42, RPL26, RPL27, RPL29, RPL3, RPL30, RPL31, RPL35, RPL41, RPL7, RPL7A, RPL8, RPL9P8, RPLP0,
RPS11, RPS2, RPS24, RPS25, RPS27, RPS28P7, RPS29, RPS2P5, RPS3A, RPS9, RPSA, SAT1, SC5D, SCD, SCG2, SEMA4B, SERPING1, SEZ6L2, SLC25A1, SLC2A3, SLC35B2, SLC66A3, SLIT3, SNRPD2, SORL1,
SPARC, SQLE, SREBF2, STARD4, STING1, SUMF2, TAP1, THSD4, TM4SF1, TMEM106C, TMEM14C, TMEM54, TMEM59, TMEM97, TPP1, TSPAN15, TSPAN4, TSPAN9, TUBA1A, TXNIP, UBE2L6, UBXN6, UQCR11, UQCRC1, VCAM1

Study: GSE152661
